Organism: Mus musculus (genes given as human orthologs)
Source: ChEA3 benchmark signatures
Content: genes that go up after a single transcription factor is knocked out, knocked down or overexpressed (GEO study)

Genes (252):
PKM, MXI1, PLP2, NUDT4, MYL6, CTSS, ADRM1, LIPG, HSP90B1, RHOU, MCL1, ASAH1, KLF6, THBS1, FCGR2B, LRRFIP2, PRICKLE3, IGSF6, IL1R2, UPF3A, ACTB, CLINT1, ATP6AP2, RAP1B, MYL12B,
KPNA2, B4GALT6, M6PR, RASL11B, TMEM154, GGTA1P, PTPN1, RPL24, RRM2, TNFAIP8, CAP1, ENO1, TMA7, SLC40A1, LAMTOR2, SURF6, S1PR4, GPX3, CITED2, NUDT3, HSD11B1, ANP32B, GPX1, RPL7, TIPIN,
ACP3, SCP2, TMSB4X, ANXA1, INHBA, TAB2, CCDC125, H3-3B, JDP2, SPINT1, SLC43A2, PCBD2, NPEPPS, NCF1, ATP5MC3, VAMP8, LAMP1, YPEL5, ATP5F1B, ATXN1L, CTSZ, CYBB, ATF1, CSF2RA, UQCRH,
CTSE, CD177, P4HB, MREG, GMNN, RPIA, ALOX5AP, LDLR, SLC2A3, CALM1, RPS26, S100A11, IFITM3, DHX15, PRTN3, LRG1, CHKB, COX7A2, HEXB, SPTSSA, S100A10, PFN1, IL36G, ITGB2, CAMP,
LILRB4, DDX39A, TMBIM6, RPL23A, ARPC2, ARHGAP11A, ETFA, LTF, UQCC5, LCP1, PXYLP1, GDI2, MPO, ATP6V1D, TUBA4A, HMGB2, CD52, BHLHE40, IDH1, CCN3, ANXA3, ACTG1, H2BC4, NDUFB3, CPA6,
ARPC3, LBR, SRP9, TRAPPC2L, PRAM1, PGK1, PDCD6, SIRPA, H2BC13, AHNAK, FCGR3A, FADS1, TIMM23, PSMD14, S100A9, S100A8, C3, SRP19, TGFBI, CD300LF, TNFSF13, CDKN1A, CLTA, ELANE, ASNSD1,
PLIN2, NCF4, TNFRSF1B, PTMA, GFI1, STARD4, ITM2B, EIF3G, IGFBP4, SUN2, PRDX5, MMP8, TMED2, RFLNB, RPL7A, UTP3, TNFAIP2, H1-0, TBC1D8, CD24, MPEG1, RPL3, PIN4, FBXL14, CDC123,
CSTB, CKAP4, MTUS1, PROM1, DSTN, ARRB2, ALCAM, GYG1, PSMD5, RPL13, SORL1, DBI, ANXA2, PYGL, TRAPPC6B, PRDX6, DCTN6, OLFM4, C5AR1, CEACAM1, ARHGDIB, NREP, MXD1, PSAP, CCNG1,
YWHAH, VDAC2, ELOVL5, PNP, TMEM40, TFRC, MEGF9, PLAC8, FRRS1, MCEMP1, CST3, MT2A, MGST2, LGALS3, PGLYRP1, SH3BGRL3, TKT, RHOB, LCN2, MSRB1, TGM2, S100A4, PGD, ACTR3, ROGDI,
CEP19, SLC71A2, FLNA, ANAPC13, NDUFV3, APRT, MS4A3, PTGS1, F13A1, BNIP3L, ATP5PB, VASP, PIGQ, CYB5R4, CNN2, CYTIP, MORC3, SNHG3, SEM1, EDF1, IFITM2, SNRPE, SERP1, VIM, DMXL2,
S100A6, ALDH2

Experiment: DOT1L DELETION MOUSE GSE25911 CREEDSID GENE 454 UP
